# CPC006 DV90 6H-7b-cis-10.0

Organism: Homo sapiens
Source: Enrichr library LINCS L1000 Chem Pert
Set type: genes differentially expressed after treatment with a drug or compound
Resource: https://clue.io/

Up-regulated or higher (82):
- AAK1 (AP2 associated kinase 1)
- CLN3 (CLN3 lysosomal/endosomal transmembrane protein, battenin)
- BBIP1 (BBSome interacting protein 1)
- DMAC2 (distal membrane arm assembly component 2)
- ARHGAP25 (Rho GTPase activating protein 25)
- CDHR1 (cadherin related family member 1)
- DICER1 (dicer 1, ribonuclease III)
- CRTC3 (CREB regulated transcription coactivator 3)
- APEH (acylaminoacyl-peptide hydrolase)
- EPS8 (EGFR pathway substrate 8, signaling adaptor)
- PKP3 (plakophilin 3)
- HEBP1 (heme binding protein 1)
- CD81 (CD81 molecule)
- DNTTIP2 (deoxynucleotidyltransferase terminal interacting protein 2)
- NPBWR2 (neuropeptides B and W receptor 2)
- IGFBP1 (insulin like growth factor binding protein 1)
- APOD (apolipoprotein D)
- CAPRIN1 (cell cycle associated protein 1)
- B3GALT1 (beta-1,3-galactosyltransferase 1)
- PMPCA (peptidase, mitochondrial processing subunit alpha)
- CCL17 (C-C motif chemokine ligand 17)
- BRCA2 (BRCA2 DNA repair associated)
- ERLIN1 (ER lipid raft associated 1)
- CEP97 (centrosomal protein 97)
- PRKD3 (protein kinase D3)
- ADCY2 (adenylate cyclase 2)
- ASH1L (ASH1 like histone lysine methyltransferase)
- HLF (HLF transcription factor, PAR bZIP family member)
- VIPAS39 (VPS33B interacting protein, apical-basolateral polarity regulator, spe-39 homolog)
- APBB2 (amyloid beta precursor protein binding family B member 2)
- ANKRD12 (ankyrin repeat domain 12)
- C6orf62 (chromosome 6 open reading frame 62)
- CASKIN2 (CASK interacting protein 2)
- DYNLT1 (dynein light chain Tctex-type 1)
- HLTF (helicase like transcription factor)
- CRBN (cereblon)
- EZH1 (enhancer of zeste 1 polycomb repressive complex 2 subunit)
- EP300 (EP300 lysine acetyltransferase)
- LOXL1 (lysyl oxidase like 1)
- CACNB2 (calcium voltage-gated channel auxiliary subunit beta 2)
- DTL (denticleless E3 ubiquitin protein ligase adapter)
- BSPRY (B-box and SPRY domain containing)
- GHITM (growth hormone inducible transmembrane protein)
- NREP (neuronal regeneration related protein)
- APOC4 (apolipoprotein C4)
- ELK1 (ETS transcription factor ELK1)
- HSPH1 (heat shock protein family H (Hsp110) member 1)
- TRAK2 (trafficking kinesin protein 2)
- ABCB6 (ATP binding cassette subfamily B member 6 (LAN blood group))
- MELK (maternal embryonic leucine zipper kinase)
- PTK2B (protein tyrosine kinase 2 beta)
- DENR (density regulated re-initiation and release factor)
- CRY2 (cryptochrome circadian regulator 2)
- AASS (aminoadipate-semialdehyde synthase)
- ALDOB (aldolase, fructose-bisphosphate B)
- PLS1 (plastin 1)
- TMEM258 (transmembrane protein 258)
- RGS9 (regulator of G protein signaling 9)
- ATP11B (ATPase phospholipid transporting 11B (putative))
- NR2F6 (nuclear receptor subfamily 2 group F member 6)
- JMJD7 (jumonji domain containing 7)
- ATP6V0E1 (ATPase H+ transporting V0 subunit e1)
- ERGIC3 (ERGIC and golgi 3)
- HEATR1 (HEAT repeat containing 1)
- PNLIPRP2 (pancreatic lipase related protein 2 (gene/pseudogene))
- ABCA1 (ATP binding cassette subfamily A member 1)
- DOK5 (docking protein 5)
- HDC (histidine decarboxylase)
- MAPRE3 (microtubule associated protein RP/EB family member 3)
- PHGDH (phosphoglycerate dehydrogenase)
- PTGES (prostaglandin E synthase)
- ABAT (4-aminobutyrate aminotransferase)
- BRD3OS (BRD3 opposite strand)
- RAB27A (RAB27A, member RAS oncogene family)
- EIF3D (eukaryotic translation initiation factor 3 subunit D)
- PMM2 (phosphomannomutase 2)
- SYNGR3 (synaptogyrin 3)
- ADAM23 (ADAM metallopeptidase domain 23)
- GAS2 (growth arrest specific 2)
- ESR1 (estrogen receptor 1)
- EEF1D (eukaryotic translation elongation factor 1 delta)
- ASGR2 (asialoglycoprotein receptor 2)

Down-regulated or lower (51):
- ADRB3 (adrenoceptor beta 3)
- AGRN (agrin)
- AKR1C1 (aldo-keto reductase family 1 member C1)
- ALDH9A1 (aldehyde dehydrogenase 9 family member A1)
- ALDOA (aldolase, fructose-bisphosphate A)
- AOX1 (aldehyde oxidase 1)
- API5 (apoptosis inhibitor 5)
- BCLAF1 (BCL2 associated transcription factor 1)
- BMP1 (bone morphogenetic protein 1)
- C1QL1 (complement C1q like 1)
- CDKN1B (cyclin dependent kinase inhibitor 1B)
- CLEC1B (C-type lectin domain family 1 member B)
- CLN3 (CLN3 lysosomal/endosomal transmembrane protein, battenin)
- COPS7B (COP9 signalosome subunit 7B)
- CPA2 (carboxypeptidase A2)
- CPOX (coproporphyrinogen oxidase)
- CTRB2 (chymotrypsinogen B2)
- CTTN (cortactin)
- CYP51A1 (cytochrome P450 family 51 subfamily A member 1)
- DAXX (death domain associated protein)
- DICER1 (dicer 1, ribonuclease III)
- DTNA (dystrobrevin alpha)
- DTX2 (deltex E3 ubiquitin ligase 2)
- EPS8L2 (EPS8 signaling adaptor L2)
- EXT1 (exostosin glycosyltransferase 1)
- FMO2 (flavin containing dimethylaniline monoxygenase 2)
- GNL3L (G protein nucleolar 3 like)
- HAVCR1 (hepatitis A virus cellular receptor 1)
- HLA-DMA (major histocompatibility complex, class II, DM alpha)
- HNRNPUL2 (heterogeneous nuclear ribonucleoprotein U like 2)
- HTR3A (5-hydroxytryptamine receptor 3A)
- ITGA2B (integrin subunit alpha 2b)
- ITPR1 (inositol 1,4,5-trisphosphate receptor type 1)
- JADE2 (jade family PHD finger 2)
- LHCGR (luteinizing hormone/choriogonadotropin receptor)
- LINC01565 (long independently transcribed non-coding RNA 1565)
- LSR (lipolysis stimulated lipoprotein receptor)
- MAP1LC3B (microtubule associated protein 1 light chain 3 beta)
- NALF2 (NALCN channel auxiliary factor 2)
- NPY4R (neuropeptide Y receptor Y4)
- NUP188 (nucleoporin 188)
- OR7A5 (olfactory receptor family 7 subfamily A member 5)
- PGGT1B (protein geranylgeranyltransferase type I subunit beta)
- PPP4C (protein phosphatase 4 catalytic subunit)
- SMYD3 (SET and MYND domain containing 3)
- ST8SIA3 (ST8 alpha-N-acetyl-neuraminide alpha-2,8-sialyltransferase 3)
- TBC1D16 (TBC1 domain family member 16)
- ZNF787 (zinc finger protein 787)
- ZNF862 (zinc finger protein 862)
- ZNHIT3 (zinc finger HIT-type containing 3)
- ZSCAN12 (zinc finger and SCAN domain containing 12)
